# Shank3 KD mouse GSE47150 sample 955

Organism: Mus musculus
Source: Enrichr library Gene Perturbations from GEO
Set type: genes differentially expressed after knockdown, knockout, mutation or overexpression of the named gene
Resource: http://www.ncbi.nlm.nih.gov/geo/

Up-regulated or higher (272):
Magee1, Hpcal4, Fus, Rpl17-ps10, Eif5a, Ybx1, Tmsb10, Rpl35, LOC100503055, Rps12, Hmgn1, Igsf21, Gm11702, Tubb2b, Psmb7, Rpl10a, Nefl, Fam171b, Gpr17, Ttll1, Pcbp4, Ppp1cc, Nnat, Rplp0, D430019H16Rik,
Gsto1, Gng10, C9orf72, Nfix, Prmt1, Scamp1, Ina, BC010981, Kifap3, Arl6ip5, Abi2, Gm13363, Rps24, Olfm1, Wsb2, Eif4g2, Fkbp1b, Vps35, Rps8, Sbk1, Nop10, Tkt, Eef1a2, Rufy3, Gnai3,
Tuba1b, Psmc2, Neurod6, Rps13, Ndel1, Prmt8, Nsmf, Rpl37rt, Rpl4, Trappc2, Tbcb, Cyc1, Stard3nl, Arpc3, Sdc3, Slc7a5, Cnih2, Chgb, Rps23, 5031439G07Rik, H1f2, Snx17, Wdr7, Cnp, Eif4a1,
Nefm, Ywhaq, Rps7, Zbtb18, Sulf2, Sh3bgrl3, Eif3f, Rpl14, Rpl36a, Arrb1, Ncan, Pdia3, Rac3, Pcdhga10, Shtn1, Cnrip1, Pebp1, Slc3a2, Eno1b, Ank, Copz1, Cacybp, Mapre2, Plxnd1, Ybx3,
Deaf1, Gm5805, Rps16-ps2, Ddit4, Rpl7a, Hmgn2-ps1, Rnf157, Rpl38, H2bc4, Psd, Nudt2, Tpt1, Trim2, Gm12191, Tbca, Nap1l5, Crmp1, U2af1, Podxl2, Gm10269, Dpysl3, Gnao1, Oaz1, Fgf13, LOC100503721,
C030027H14Rik, Snap47, Ndfip1, Eef1a1, Scarb2, Mcf2l, Foxg1, Caml, Bag1, Ube2d1, Cpe, Cfl1, Dda1, Akr1a1, Diras2, Ccni, Aplp1, H2bc27, Rpl26, Rpn1, Ndn, Septin7, Laptm4a, Prdx2, Rpl10,
Inpp5f, Rap1b, Rnf7, Dynll2, Olig1, Rps11, Rpl28, Rpl13, Flot2, Marcksl1, Rpl32, Ube2s, Tubb4a, Csde1, Ykt6, Basp1, Rpl24, Ccn2, Cat, Slc30a9, Usp22, Ftl1, Rims1, Arhgdig, Ubb-ps,
H3f3b, Septin5, Dcx, Eef1b2, Selenof, Sh3gl3, Ywhag, Rps5, Caln1, Rpl18a, Syn1, Ctxn1, Gng4, Eml2, Stmn3, Snrpn, Stxbp1, Atp6ap2, Stmn2, Amph, Dnajc7, Znhit1, Cmip, Rpl35a, Fnbp1l,
Stx7, Rpl18, Gm10709, Osbpl1a, Tcp1, Rpl23a, Tmem50b, Ywhah, Rps6-ps4, Skp1, Gm12508, Hnrnpul1, Rpl17, H3f5, Rab6b, Itfg1, Arpc5, Sh3bgrl, Mllt11, Snrpd2, Ppp1ca, Olig2, Cyb5r1, Ppp2r5c, Kdm2b,
H2bc13, Rpl7, Rps27a, Nudt4, Prkar2b, Morf4l1-ps1, Gm10335, Eef1e1, Spcs3, Arpc2, Tma7, Nsg1, Rpl11, Rpl13a, Map1lc3a, Ubc, Abhd14a, Rac1, Cct2, Rps10, Scrn1, Rpl27a, Tubb2a-ps2, Tubb3, Pkia,
G3bp2, Pip4p2, Ttc3, Eef2, Fyn, Rtn3, Idh1, Slc16a7, Cadm4, Rps3a1, Nrep, Tmsb4x, Ddn, Ly6h, Rraga, Calm2, Bend6, Bmerb1, Gabarap, Rps15, Tuba3b, Tuba1a

Down-regulated or lower (328):
C1qbp Gap43 Cdkn1a Serf2 Actb Slc16a2 Atp6v0c Aldoc Atp5mc3 Pgrmc1 App Gtf2e2 Chmp4b Jun Rwdd4a Erg28 Slc25a5 Nap1l3 Rad23b Cox8a Pgam1 Hint1 Sub1 Atp5me Arpp21
Nwd2 Ccnd2 Mdk Mt2 Nbea Rapgef2 Chchd10 H2az1 Gpr85 Snhg8 Atp6v0e2 Dner Zcchc12 Psap Rtn1 Gapdh Eif3c Calr Tmem256 Lmo4 Ildr2 Uqcrfs1 Got1 Pfkm Slc22a17
Nedd8 Rnf145 Pla2g7 Cop1 Cetn3 Mapk10 Fth1 Hsp90ab1 Nptn Tmem8b Ptprf Atp5pd Rab6a B2m Paip2 Snhg1 Gda Cracdl Plk2 Eif3d Atraid Bnip3 Atp5f1b Plxnc1 Spock1
Zwint Fez1 Hsbp1 Snrpb Chst1 GM19420 Ube2e3 Ctbp1 Fabp7 Hmgb1 Sqle Coxfa4 Syt1 Bex3 Atp5f1d Smim15 Atp5po Selenop Dmxl2 Fem1b Map7d2 Calb1 Apoe Gm16374 Dek
Syn2 Nbdy Atp5f1a Cs Myh10 Pcyox1 Bloc1s2 Idh3g Slc7a3 Pea15a Ptma Ndufa13 Map1lc3b Tusc3 Atp6v1f Nipa1 Sparcl1 Pabpn1 Tomm5 Ppp2r2b Tsc22d1 Sertad4b Prickle2 Zcchc18 Ier3
Tafa2 Eif1b Cacna2d3 Brk1 Mef2c Cox14 Stmn1 Ctsl Shank3 Pgk1 Ap3s1 Cox6b1 Ckb Isca1 Srp19 Polr2g Xist Acvr2a Atp6v1a Cox4i1 Eif4a2 Uqcrc1 Uqcr11 Gpm6a Mtfp1
Pcna Atp1a1 Scd1 Bex2 Atp5mc1 Prdx6 Chac1 MARC2 Dlg2 Cd81 Thrsp Gabarapl1 Atp1b1 Gnb2 Camk2n1 Anp32b Dbi Ndufa2 Dusp1 Lingo1 Sptssa Vsnl1 Gria2 Tspyl4 Gstp1
Ndrg3 Ldhb Dctn3 Anapc5 Ap2s1 Appl2 Tmem59l Snap25 Hap1 Hpcal1 Cck Gm13430 Rcn2 Gpi1 Sdhb Elob Gm9790 Chmp5 Anp32a Mlf2 Sybu Syp Eif1 Lrrc4c Prkaca
Sgcb Gm10221 Rbfox1 Ppm1h Sst Vdac2 Gja1 Stmn4 Cmas Gpx4 Hprt1 Hsph1 Oat Stard4 Prnp Igip Pnma8b Cycs Atp1a2 Ppp3ca Arfgef3 Enc1 Sertm1 Calb2 Fbxw7
Efhd2 Mapk1 Pcdh19 Ackr1 Bud31 Ramp3 Gpx1 Cisd1 Tspan7 Lamp5 Ndufa12 Bsg Polr2m Spock2 Saraf Nrgn Slc6a7 Sumo2 Chn1 Msmo1 Slco1c1 Cox7a2 Gabra1 Gstm1 Epha5
Tafa1 Gm5526 Mfge8 Pdxp Actr3 Ghitm Sphkap Sumo1 Mt1 Pcdh8 Cckbr C1ql3 Iqschfp Glrx5 Unc80 Negr1 Dusp14 Gng2 Meg3 Lrrtm1 Spcs1 Jph4 Nr2f1 Morf4l2 Plppr4
Rpl22l1 Rasgrf1 Gatm Gas5 Tppp Arln Cst3 Efnb3 Dio2 Ndufb9 Bpnt2 Rplp2 Naxe Itm2c Txn1 Gpr162 Gadd45g Cox6a1 Vim Pgp Thy1 Slitrk1 Rgs17 Map2k1 Cdh9
Slc2a3 Creld1 BC031181 Tceal9 Myl6 Klf9 Stt3b Gm7334 Atp5mf Nap1l1 Rgs7 C78339 Abca8a Lamp1 Psma5 Cdh13 Scg2 Adgrb3 Pdpn Calm3 Sirpa Wfs1 Rplp1 Tpi1 Glul
Malat1 Morn4 Higd1a

Study: GSE47150
